CPC006 A673 6H-BRD-K12184916-0.63
Homo sapiens, Enrichr library LINCS L1000 Chem Pert

Set type: genes differentially expressed after treatment with a drug or compound
Resource: https://clue.io/

Up-regulated or higher (83):
RELB, MTMR7, GPC4, LRPAP1, CHML, COL19A1, CPNE6, GABRG2, GREM1, HK1, CAPN10, NCR3, SEC61A2, CRH, ANKRD27, KIAA0753, H3C3, HFE, NAV2, MAP4K5, EIF4B, EIF1AX, PGRMC1, DMPK, PLA2G2E,
EHD3, PPFIBP1, HDGFL3, POLR2I, OXA1L, IMPDH1, COA1, CMAHP, SKP1, KLHL27, DHCR7, ANK1, CAV3, AGK, ERG28, ABR, KNG1, ATP2C1, CASQ1, ZWINT, AAK1, CCDC86, COQ8A, GPER1, CAV1,
JAG2, AURKA, KIF18B, FAM184A, CCNA1, BTF3P11, ABCB6, CCNF, DNTTIP2, B4GALT7, CCNC, BOP1, HERC5, TMEM38B, CLEC4A, GATD3, BCS1L, STX1A, CDC42, SOX2, GYPA, CREM, NCR1, CAV2, RAD50,
SNTB2, KDSR, CLPP, INTS9, CAB39, EDNRB, NR1H2, CYBB

Down-regulated or lower (67):
- ADCK2 (aarF domain containing kinase 2)
- ADISSP (adipose secreted signaling protein)
- AGFG2 (ArfGAP with FG repeats 2)
- APBB2 (amyloid beta precursor protein binding family B member 2)
- APOOL (apolipoprotein O like)
- ATG4B (autophagy related 4B cysteine peptidase)
- ATP2B2 (ATPase plasma membrane Ca2+ transporting 2)
- AVEN (apoptosis and caspase activation inhibitor)
- BSPRY (B-box and SPRY domain containing)
- CASK (calcium/calmodulin dependent serine protein kinase)
- CD69 (CD69 molecule)
- CLEC16A (C-type lectin domain containing 16A)
- COL10A1 (collagen type X alpha 1 chain)
- CPOX (coproporphyrinogen oxidase)
- CSRNP2 (cysteine and serine rich nuclear protein 2)
- CSRP2 (cysteine and glycine rich protein 2)
- CTNNA1 (catenin alpha 1)
- CTNNAL1 (catenin alpha like 1)
- CYLD (CYLD lysine 63 deubiquitinase)
- DPF2 (double PHD fingers 2)
- DPP6 (dipeptidyl peptidase like 6)
- EBLN2 (endogenous Bornavirus like nucleoprotein 2)
- EIF2B3 (eukaryotic translation initiation factor 2B subunit gamma)
- GABRR2 (gamma-aminobutyric acid type A receptor subunit rho2)
- GLYR1 (glyoxylate reductase 1 homolog)
- GP2 (glycoprotein 2)
- HDGFL3 (HDGF like 3)
- HSPH1 (heat shock protein family H (Hsp110) member 1)
- IFT74 (intraflagellar transport 74)
- IGFBP1 (insulin like growth factor binding protein 1)
- IGFBP2 (insulin like growth factor binding protein 2)
- IGHM (immunoglobulin heavy constant mu)
- ILF2 (interleukin enhancer binding factor 2)
- KEAP1 (kelch like ECH associated protein 1)
- KLHL21 (kelch like family member 21)
- KLHL22 (kelch like family member 22)
- LPGAT1 (lysophosphatidylglycerol acyltransferase 1)
- MELK (maternal embryonic leucine zipper kinase)
- NCK2 (NCK adaptor protein 2)
- NMT1 (N-myristoyltransferase 1)
- NQO2 (N-ribosyldihydronicotinamide:quinone dehydrogenase 2)
- NR4A2 (nuclear receptor subfamily 4 group A member 2)
- NREP (neuronal regeneration related protein)
- OLFML2B (olfactomedin like 2B)
- PDIA6 (protein disulfide isomerase family A member 6)
- PLXDC1 (plexin domain containing 1)
- PLXNA1 (plexin A1)
- POLR3F (RNA polymerase III subunit F)
- PTK2 (protein tyrosine kinase 2)
- PTMA (prothymosin alpha)
- RFPL2 (ret finger protein like 2)
- RPL18 (ribosomal protein L18)
- SERPINB13 (serpin family B member 13)
- SH3BP5 (SH3 domain binding protein 5)
- SIKE1 (suppressor of IKBKE 1)
- SLC22A1 (solute carrier family 22 member 1)
- SLC3A2 (solute carrier family 3 member 2)
- SOD2 (superoxide dismutase 2)
- SPINK2 (serine peptidase inhibitor Kazal type 2)
- SPPL2B (signal peptide peptidase like 2B)
- SRC (SRC proto-oncogene, non-receptor tyrosine kinase)
- SRPK3 (SRSF protein kinase 3)
- SSTR3 (somatostatin receptor 3)
- UBE3C (ubiquitin protein ligase E3C)
- UBR7 (ubiquitin protein ligase E3 component n-recognin 7)
- ZNF586 (zinc finger protein 586)
- ZNF862 (zinc finger protein 862)
